Organism: Homo sapiens
Source: Harmonizome dataset CM4AI KOLF21J CRISPRi Gene Perturbation Atlas
Set type: gene perturbation
Association: gene-gene perturbation associations by differential expression of gene A following perturbation of gene B
Measurement: gene expression by RNA-seq

Increased expression (76):
- RTL4 (retrotransposon Gag like 4)
- MTMR6 (myotubularin related protein 6)
- MTMR7 (myotubularin related protein 7)
- TOR3A (torsin family 3 member A)
- DOLK (dolichol kinase)
- TFPT (TCF3 fusion partner)
- ZNF852 (zinc finger protein 852)
- PARP6 (poly(ADP-ribose) polymerase family member 6)
- MEGF9 (multiple EGF like domains 9)
- NXPH1 (neurexophilin 1)
- PNMA1 (PNMA family member 1)
- MICALL1 (MICAL like 1)
- HSPH1 (heat shock protein family H (Hsp110) member 1)
- SLC26A11 (solute carrier family 26 member 11)
- ELK3 (ETS transcription factor ELK3)
- PPIL2 (peptidylprolyl isomerase like 2)
- PDE12 (phosphodiesterase 12)
- UPK3BL1 (uroplakin 3B like 1)
- TMEM268 (transmembrane protein 268)
- RTL6 (retrotransposon Gag like 6)
- SELENON (selenoprotein N)
- LRRC75A (leucine rich repeat containing 75A)
- BEND6 (BEN domain containing 6)
- SLC60A1 (solute carrier family 60 member 1)
- NEURL4 (neuralized E3 ubiquitin protein ligase 4)
- TSPAN7 (tetraspanin 7)
- SCART1 (scavenger receptor family member expressed on T cells 1)
- PGLYRP1 (peptidoglycan recognition protein 1)
- ZNF512B (zinc finger protein 512B)
- FURIN (furin, paired basic amino acid cleaving enzyme)
- COG7 (component of oligomeric golgi complex 7)
- ARRDC1 (arrestin domain containing 1)
- DBF4 (DBF4-CDC7 kinase regulatory subunit)
- SEC14L4 (SEC14 like lipid binding 4)
- VWA1 (von Willebrand factor A domain containing 1)
- ECM2 (extracellular matrix protein 2)
- DPEP3 (dipeptidase 3)
- NMRK1 (nicotinamide riboside kinase 1)
- HTR1A (5-hydroxytryptamine receptor 1A)
- SYS1 (SYS1 golgi trafficking protein)
- HDAC10 (histone deacetylase 10)
- TRIM25 (tripartite motif containing 25)
- PDCD7 (programmed cell death 7)
- OMG (oligodendrocyte myelin glycoprotein)
- C2CD2L (C2CD2 like)
- TMEM222 (transmembrane protein 222)
- SLC35F6 (solute carrier family 35 member F6)
- CHDH (choline dehydrogenase)
- CHD3 (chromodomain helicase DNA binding protein 3)
- CLCN5 (Cl-/H+ antiporter 5)
- TCEAL5 (transcription elongation factor A like 5)
- CTSA (cathepsin A)
- LRP4 (LDL receptor related protein 4)
- RBAK (RB associated KRAB zinc finger)
- LRRC4B (leucine rich repeat containing 4B)
- C12orf76 (chromosome 12 open reading frame 76)
- RAB12 (RAB12, member RAS oncogene family)
- TAF2 (TATA-box binding protein associated factor 2)
- ARHGAP1 (Rho GTPase activating protein 1)
- ALG6 (ALG6 alpha-1,3-glucosyltransferase)
- TMEM126A (transmembrane protein 126A)
- KLHL36 (kelch like family member 36)
- ADAMTS2 (ADAM metallopeptidase with thrombospondin type 1 motif 2)
- ANKRD24 (ankyrin repeat domain 24)
- HIVEP3 (HIVEP zinc finger 3)
- CR1L (complement C3b/C4b receptor 1 like)
- SETD4 (SET domain containing 4)
- P2RY1 (purinergic receptor P2Y1)
- IFITM2 (interferon induced transmembrane protein 2)
- CCR5AS (CCR5 antisense RNA)
- NECAP1 (NECAP endocytosis associated 1)
- CPT2 (carnitine palmitoyltransferase 2)
- ZNF569 (zinc finger protein 569)
- CTSC (cathepsin C)
- POMP (proteasome maturation protein)
- MAML2 (mastermind like transcriptional coactivator 2)

Decreased expression (92):
WHR1, PLAGL2, SEZ6, THAP3, ZNF44, RPP38, PRTG, ZSCAN23, SMCR8, ASH2L, MPZ, MPI, RASSF2, ZNF664-RFLNA, CCDC136, MPP7, RPP25, RYR3, CPNE7, TMEM35A, NEMP2, PDE4C, CNNM4, ANO9, GPM6A,
ZBTB21, TOR1AIP2, SLC41A3, FYTTD1, PHLDB3, HBQ1, DRC2, TRIM62, ZBTB14, CTBS, AARS2, CLMB, PHOSPHO2, SH3BGRL, KLHDC9, EXT2, CD58, SLFNL1, RNF123, CDKN2AIP, BCOR, ARHGEF6, USP19, ADAMTS8, MED23,
CALCRL, CCP110, LRRC23, PCYT2, RPUSD4, KIF17, GALNT3, PRICKLE1, GALK2, DNAJA2, ADM, PHLDA2, PPARA, COL9A1, MEIOC, RRAGB, INPP5B, DHX16, EPHB1, VAMP3, A2ML1, ADGRG5, RRP12, FAXDC2, ERCC6,
AP1B1, MTNAP1, NRG1, DDX55, ACADVL, TMEM44, KIF7, KIF21B, WIPI1, LMBRD1, CUL7, RAE1, RNF122, COPS7A, TRAPPC6B, PIDD1, SEPTIN8

Gene list: ABCE1
ATP-binding cassette, sub-family E (OABP), member 1. The protein encoded by this gene is a member of the superfamily of ATP-binding cassette (ABC) transporters. ABC proteins transport various molecules across extra- and intra-cellular membranes. ABC genes are divided into seven distinct subfamilies (ABC1, MDR/TAP, MRP, ALD, OABP, GCN20, White). This protein is a member of the OABP subfamily. Alternatively referred to as the RNase L inhibitor, this protein functions to block the activity of ribonuclease L. Activation of ribonuclease L leads to inhibition of protein synthesis in the 2-5A/RNase L system, the central pathway for viral interferon action. Two transcript variants encoding the same protein have been found for this gene. [provided by RefSeq, Jul 2008] (NCBI Entrez Gene Database, 6059)
